# Catechol-40 mg/kg in Saline-Rat-Kidney-1d

Organism: Rattus norvegicus
Source: Enrichr library DrugMatrix
Set type: genes differentially expressed in rat or human cells and tissues after a compound
Resource: https://ntp.niehs.nih.gov/drugmatrix/

Up-regulated or higher (305):
Abca2, Abcc4, Acaa2, Acadvl, Acsl3, Acsm2, Acta2, Adora3, Aif1, Aifm1, Akt2, Alad, Alb, Alpk3, Amacr, Amfr, Ankrd13c, Apcs, Apoa1, Apoc1, Apoe, Arf4, Arih1, Arl8b, Asic3,
Asxl1, Atg12, Atp2b1, Atp5pb, Atp5po, Atp6ap2, Atp6v0b, Atp6v1a, Atp6v1f, Banf1, Bola1, Bri3, C1h11orf58, C5h1orf210, Calm2, Calm3, Capn15, Ccdc22, Cd63, Cdc42, Cdk1, Cept1, Ces1c, Cfl1, Chchd3,
Chtopl1, Churc1, Cib1, Cisd3, Clns1a, Cltrn, Cmbl, Comt, Cops9, Cotl1, Cox5a, Cox7b, Cpeb4, Creld2, Crtap, Crym, Cstb, Cyb5a, Cyb5b, Dapk1, Dcxr, Ddc, Decr1, Defb1, Degs1,
Dennd5a, Dio1, Dlat, Dnajc15, Dram2, Dusp11, Dusp2, Dusp7, Eif3h, Emc3, Enpep, Ezr, Faap24, Fabp1, Farsb, Fbp1, Fem1b, Fh, Fmo1, Fn3k, Folr1, Foxa3, Fxyd2, Gal, Gatm,
Gc, Gfm1, Ghdc, Gipc2, Glb1, Gldc, Glmp, Glod5, Glyatl2, Gnpnat1, Gprc5c, Gpx3, Grpel1, Gsta2, Gsta3, Hacl1, Higd2a, Hmga2, Hnrnpm, Hoga1, Hp, Hsd11b2, Hspa8, Hspbap1, Hspe1,
Htra1, Ibsp, Id2, Idh3g, Igsf11, Ilk, Immt, Inhbe, Inmt, Jade1, Katnbl1, Kcna2, Kdelr2, Klc4, Krt7, Lage3, Lamtor1, Lamtor2, Lmcd1, LOC690109, Lrp2, Lrpprc, Lypla2, Maf, Manf,
Map2k5, Mcrip2, Mdh2, Med1, Med6, Mgat3, Mgst1, Mif, Mmp2, Mpp3, Mpst, Mrps5, Mtarc2, Nat8f3, Ncbp1, Ndel1, Ndrg1, Ndufb11, Ndufv2, Nek7, Net1, Neto2, Ngrn, Nherf1, Nlgn2,
Nlrp6, Nme3, Nme4, Nptxr, Nr1h4, Papss1, Pcbp1, Pcbp4, Pck1, Pcmtd2, Pdcd6ip, Pdk2, Pdpk1, Pdxk, Pdzk1ip1, Pecr, Perp, Pfdn1, Pgam1, Pip5k1c, Pitpnm1, Pkd2, Pklr, Pld2, Plpbp,
Pola2, Polr2f, Polr2g, Popdc2, Ppp4r3a, Prdx1, Prodh2, Prr14l, Psma2, Psma6, Psmb3, Psmd11, Psph, Ptcd3, Pts, Rai14, Rbp1, RGD1564906, RGD1565889, Rida, Rnf5, Rpl23, Rpl35a, Rpl6, Rps10,
Rps17, Rps19, Rps20, Rps3a, Rps6, Rrp7a, Rsl1d1, Samm50, Sat2, Sc5d, Scn4a, Scnm1, Scp2, Sctr, Sdcbp, Sdf4, Sec31a, Selenof, Selenop, Serpina3c, Serpini2, Sft2d1, Shmt2, Slc22a1, Slc22a18,
Slc25a17, Slc25a45, Slc3a2, Slc4a4, Slc7a7, Slc7a9, Smad5, Snrpb, Snx2, Snx3, Snx5, Sod1, Spp2, Stmn1, Stmp1, Stradb, Stt3b, Sub1, Tacr1, Tagln2, Tarbp2, Tbc1d10a, Tbca, Tgoln2, Thap4,
Thnsl2, Timm13, Timm23, Tmem212, Tmem51, Tnf, Tnfsf12, Tns1, Tomm22, Tpp1, Tpst2, Trak1, Trappc5, Trpm7, Tspan1, Txn1, Ufsp2, Upb1, Uqcrc2, Uqcrh, Urod, Usp40, Utp3, Vdr, Vps29,
Vps51, Wipi2, Xylb, Zfhx4, Zfp746

Down-regulated or lower (295):
Aadat, Abhd14b, Acadl, Acads, Acss2, Acyp1, Adam15, Adss2, Agrn, Agxt2, Akap17a, Akr7a3, Alas2, Aldh6a1, Anapc5, Anp32a, Anp32e, Anpep, Anxa1, Anxa5, Arap1, Arl2bp, Arl6ip5, Atp1b1, Atp1b3,
Atp5f1a, Atp5f1c, Atp5f1d, Atp5mc1, Atp5mc2, Atp5mc3, Atp6v1c1, Atp6v1h, Axin1, Bach1, Bckdk, Bex3, Bsg, Btf3, Btg2, Bzw1, C13h1orf116, Ca2, Ca3, Calb1, Camk2n1, Canx, Cbs, Ccdc47, Cdc50a,
Cdh1, Cdipt, Cdo1, Chd1l, Cidea, Cisd1, Clcnka, Clic2, Clpx, Cndp1, Cnot2, Coa5, Col4a1, Coprs, Cops4, Cox14, Crat, Cryab, Cryz, Csrp1, Ctbp1, Cth, Cul3, Cuta, Cxcl12,
Cyp2e1, Dcn, Ddx54, Depp1, Dgat2, Dhrs11, Dlc1, Dpp4, Dpp7, Dus1l, Dusp3, Eef1b2, Eef1g, Eif4a1, Eif5, Epb41l5, Epcam, Ephx2, Erp29, Esd, Fabp4, Fahd2a, Fam120a, Fam20c, Fam91a1,
Fasn, Fbln5, Fbxw5, Fhl1, Fmo3, Fos, Fst, Fth1, Gabarap, Gamt, Gbe1, Gclc, Gclm, Gdi2, Gk, Glul, Gnb1, Gng13, Grn, Gstp1, Gstt3, Gucy1b2, H1f0, Haao, Hao2,
Hk1, Hmgn1, Igfbp5, Irak2, Isoc2b, Itm2c, Ivd, Kdelr1, Kiaa1191, Kifc1, Lamp1, Larp4b, Ldha, Ldhal1, Ldhd, Lias, LOC120102456, Ltbp4, Mast3, Mbd3, Mesd, Micos10, Mpp1, Mrfap1, Mrpl15,
Mrpl28, Msrb1, Myh9, Nap1l4, Napa, Ndfip1, Ndufb10, Ndufs7, Nedd8, Nfib, Nid2, Ninj1, Nipsnap1, Nit1, Nr2f2, Nrep, Nudt4, Odc1, Oplah, Osgin1, P4hb, Pah, Palm2akap2, Park7, Pccb,
Pcolce, Pdia3, Pgap6, Phb2, Pkig, Plau, Plin3, Plpp2, Pmvk, Pnpla2, Ppp1r1a, Prlr, Prph, Psma4, Psmb7, Psmc2, Psme4, Psmg1, Ptgds, Pttg1ip, Pxmp4, Pyroxd2, R3hcc1, Rab29, Rack1,
Rad23b, Rarres2, Rbbp7, Rbm8a, Ren, Retsat, Rhcg, Rhoa, Rin2, Rnf26, Rnpep, Rpl10a, Rpl12, Rps15, Rps8, Rpsa, Rrp1, RT1-Da, RT1-DMb, Rtl8a, S100a1, S100a16, Scoc, Sdhb, Sdhd,
Sec11a, Selenbp1, Septin4, Serp1, Serping1, Serpinh1, Sf3b2, Sft2d2, Shisa5, Skap2, Slc17a5, Slc19a1, Slc22a12, Slc22a2, Slc25a3, Slc38a3, Slc3a1, Slc7a12, Smagp, Snw1, Sod2, Sostdc1, Sparc, Spon1, Spp1,
Srsf5, Stard7, Stx7, Dst, Swi5, Sypl1, Tatdn2, Tceal9, Tcp1, Tff3, Tgm2, Thap12, Thap3, Tmem14c, Tmem176a, Tmem205, Tmem256, Tmem50a, Tmem50b, Tmlhe, Tor1b, Tpm2, Trappc2, Trim28, Tsc22d1,
Tspan3, Tst, Tubb4b, Txnip, Ube2b, Ube2z, Ucp1, Ugdh, Umod, Use1, Uso1, Vamp5, Vegfa, Wdr13, Wfdc2, Wsb2, Zc3h15-ps3, Zfp36, Zfp36l1, Zfp524
